Mouse liver 4 months vs 10 months GSE3150 aging:327
Mus musculus, Enrichr library Aging Perturbations from GEO

Study: GSE3150
Set type: genes differentially expressed between older and younger samples
Resource: http://www.ncbi.nlm.nih.gov/geo/

Up-regulated or higher (335):
1810019D21Rik, A130040M12Rik, A1cf, Abat, Acad11, Acadm, Acbd5, Aco1, Acot3, Acox2, Adk, Adtrp, Agmo, Agpat2, Agt, Agxt2, AI132709, Aifm1, Ak3, Akr1c14, Akr1c6, Akr1d1, Alas1, Aldh1a1, Aldh1a7,
Aldh1b1, Aldh2, Aldh3a2, Aldh6a1, Aldh8a1, Amacr, Amy1, Angptl3, Ap3s1, Apoa4, Apoa5, Apoc2, Apoc3, Apof, Apol7a, Apol7c, Apon, Aqp9, Arf1, Arg1, Arl5a, Asl, Ass1, Tat, Atp5pb,
Atp6v0c, Azgp1, Bbox1, BC031181, Bckdhb, Bhmt, Bnip3, Bsg, C8g, C9, Calr, Canx, Cat, Cct6a, Cd81, Cdo1, Cers2, Cfhr1, Cfi, Chpt1, Cideb, Cnn3, Cp, Cpox, Cps1,
Scp2, Cth, Cyb5a, Cyp26a1, Cyp26b1, Cyp2a12, Cyp2a5, Cyp2b13, Cyp2b9, Cyp2c29, Cyp2c39, Cyp2c50, Cyp2c54, Cyp2c70, Cyp2d26, Cyp2f2, Cyp3a25, Cyp4a10, Cyp4a12a, Dbt, Dcaf11, Ddt, Ddx3x, Dgat2, Dhcr24,
Dhtkd1, Crp, Dmgdh, Dnaja1, Dnajb9, Dpyd, Ebp, Ei24, Eif2s3x, Eif4a2, Eno1b, Erg28, Errfi1, Etnk2, Evi5, F13b, F2, F5, F9, Fah, Fasn, Fbp1, Fga, Fh1, Fmo1,
Fmo3, Fmo5, Fn1, G6pc1, Gcdh, Ghitm, Gjb2, Gldc, Gls2, Glul, Cycs, Gm12191, Gm13363, Gm13430, Gm3150, Gm4076, Golga7, Gpt2, Gsta3, Gstk1, Gstt1, Gstt3, Gstz1, Gys2, H2-Q10,
H3f5, Hacd2, Hao1, Hao2, Hc, Hebp1, Herpud1, Hgd, Hibadh, Hmgcr, Hmgcs1, Hmgcs2, Hopx, Hprt1, Hsd11b1, Hsd17b13, Hsd3b7, Hspa5, Hspa8, Idh1, Idi1, Ifitm2, Igfbp1, Igfbp4, Inhca,
Iqgap2, Iscu, Itih2, Itih4, Itm2b, Kmo, Lactb2, Lamp2, Laptm4a, Lcn2, Lect2, Lgals9, Lhpp, LOC100503721, Man2a1, Maob, Mat1a, Mbl1, Mcfd2, Mgst1, Mia2, Mid1ip1, Morf4l1-ps1, Morf4l2, Mrfap1,
Mrpl10, Msmo1, Msra, Mtarc1, Mttp, Mug1, Mug3-ps, Mup2, Mup7, Nat8f2, Nckap1, Ncoa4-ps, Ndfip1, Ndufv3, Nherf1, Nipsnap1, Nme2, Nnmt, Nrn1, Nudt12, Oaf, Oat, Orm1, Osbpl1a, P4hb,
Pah, Paics, Pcbd1, Pck1, Pcx, Pde3b, Pdia3, Pdzd11, Pebp1, Pgrmc1, Phyh, Pik3cd, Pipox, Pls3, Pm20d1, Pnp, Pon1, Ppia, Ppp1r3b, Prdx1, Psmb7, Ptms, Pttg1ip, Pxmp2, Pygl,
Pzp2, Qdpr, RAB1, Rab5if, Rap1a, Rarres1, Rbpms2, Reep6, Rgn, Rida, Rnase4, Saa1, Sar1b, Sds, Scd2, Sec23a, Sec24a, Selenop, Sema4g, Serpina1b, Serpina1c, Serpina3k, Serpina3n, Serpind1, Serpinf1,
Slc10a1, Slc16a7, Slc22a30, Slc25a1, Slc25a13, Slc25a15, Slc25a39, Slc25a5, Slc27a2, Slc2a2, Slc37a4, Slc38a3, Slc38a4, Slc47a1, Slco1b2, Acat2, Sord, Sqle, Stra6l, Suclg2, Sult1a1, Sult1d1, Sult1e1, Sult2a2, Sumo2,
Suox, Tcl1b3, Tdo2, Tff1, Tfg, Tfpi2, Thrsp, Tkfc, Tle5, Tm7sf2, Tma7, Tmed2, Tmem256, Tmsb4x, Tmt1b, Tpp1, Tspan31, Ttpa, Txndc5, Ubb-ps, Ubc, Ugp2, Ugt2a3, Ugt2b1, Ugt2b34,
Ugt2b36, Ugt2b5, Ugt3a2, Uox, Uqcrfs1, Vdac3, Vkorc1, Vtn, Xbp1, Xist

Down-regulated or lower (264):
1200015M12Rik 1200016E24RIK Aadac Abcc3 Acaa1b Acaa2 Acsm5 Actb Actg1 Adrm1 Agxt Ahcy Akr7a5 Alad Alb Aldh4a1 Ambp Apoa1 Apoa2 Apob Apoc1 Apoe Apom Aqp8 Asgr2
Atp5f1a Atp5f1d Atp5mc1 Atp5mc3 Atp5me Atp5mf Atp5pf BC021614 BC094435 C1ra Ca3 Ccs Cd5l Ces1d Ces1f Ces1g Ces2a Chchd10 Cldn3 Clu Col18a1 Comt Coq8a Cox4i1 Cox5b
Cox6a1 Cox6b1 Cox6c Cox8a Creg1 Ctsl Cyb5r3 Cyp1a2 Cyp2d9 Cyp2e1 Cyp3a11 Cyp4a14 Cyp7a1 Dcxr Decr2 Depp1 Dhdh E430024C06RIK Echs1 Eci1 Eef1a1 Eif3d Eif3f Elovl5 Ero1a
Etfb Ethe1 Fabp1 Fads2 Fam89a Fau Fdx1 Fgb Ftl1 Ftl2-ps Gabarapl1 Galk1 Gm10221 Gm10268 Gm10269 Gm12508 Gm16374 GM19558 Gm3579 Gm5805 Gm6402 Gm8225 Grhpr Grpel1 Gsta1
Gsta4 Gstm1 Gstm3 Gstp1 Gstt2 H19 H2-L H2-T23 H2ac18 Hal Hamp2 Hax1 Hba-a2 Hbb-b1 Hgfac Hint1 Hjv Hpd Hpn Hpx Hsd17b2 Hsd17b6 Hspa1b Hspe1 Id1
Idh2 Igfbp2 Inmt Insig1 Kng1 Krt18 Krt8 Lgals1 LOC100048552 LOC100503055 LOC630855 Lpl Malat1 Mbl2 Micos13 Mif Mt1 Mt2 Naprt Ndufa1 Ndufa13 Ndufa5 Ndufa8 Ndufb10 Ndufb7
Ndufb9 Ndufc1 Ndufs3 Ndufs7 Ndufv1 Neat1 Npepl1 Nr5a2 Hrg Oaz1-ps Pfdn1 Pigr Plg Rbp4 Prdx5 Proc Psmb4 Pxdc1 Qprt Rack1 Rarres2 Rhou Rnf125 Rpl13 Rpl13a
Rpl14 Rpl17 Rpl17-ps10 Rpl18 Rpl18a Rpl19 Rpl21 Rpl22l1 Rpl23 Rpl23a Rpl26 Rpl27a Rpl28 Rpl3 Rpl31-ps12 Rpl32 Rpl34 Rpl35 Rpl35a Rpl36 Rpl36al Rpl36a Rpl37a Rpl38 Rpl39-ps1 Rpl41
Rpl6 Rpl7a Rpl8 Rpl9 Rplp0 Rplp1 Rplp2 Rps10 Rps11 Rps15 Rps16-ps2 Rps17 Rps18 Rps18-ps6 Rps19 Rps2 Rps21 Rps23 Rps24 Rps25 Rps26 Rps27a Rps27rt Rps28 Rps29
Rps3a1 Rps4x Rps5 Rps6-ps4 Rps8 Rpsa Samm50 Scd1 Sco2 Sdc4 Sec14l4 Sephs2 Serpina1a Serpina6 Slc39a1 Snord104 Spp2 Sqstm1 Srebf1 Stard10 Suclg1 Tlcd2 Tmem205 Tmprss6 Tmt1a
Tmt1a3 Tpt1 Trf Ttc36 Ttr Tuba1b Uba52 Ubxn1 Ugt1a10 Upb1 Uqcrc1 Uqcrh Vcp
